CPC006 THP1 6H-forskolin-10.0
Homo sapiens, Enrichr library LINCS L1000 Chem Pert

Set type: genes differentially expressed after treatment with a drug or compound
Resource: https://clue.io/

Up-regulated or higher (70):
- ADCYAP1 (adenylate cyclase activating polypeptide 1)
- CLDN7 (claudin 7)
- AKAP13 (A-kinase anchoring protein 13)
- ARHGEF3 (Rho guanine nucleotide exchange factor 3)
- ENPP1 (ectonucleotide pyrophosphatase/phosphodiesterase 1)
- HTR5A (5-hydroxytryptamine receptor 5A)
- DLEC1 (DLEC1 cilia and flagella associated protein)
- ARHGAP33 (Rho GTPase activating protein 33)
- CLN8 (CLN8 transmembrane ER and ERGIC protein)
- IMPDH1 (inosine monophosphate dehydrogenase 1)
- PPP2R5D (protein phosphatase 2 regulatory subunit B'delta)
- REEP4 (receptor accessory protein 4)
- APOE (apolipoprotein E)
- ODR4 (odr-4 GPCR localization factor homolog)
- ELOVL6 (ELOVL fatty acid elongase 6)
- BAHCC1 (BAH domain and coiled-coil containing 1)
- CLEC7A (C-type lectin domain containing 7A)
- PXMP2 (peroxisomal membrane protein 2)
- CD3E (CD3 epsilon subunit of T-cell receptor complex)
- ADSL (adenylosuccinate lyase)
- RPA3 (replication protein A3)
- LOX (lysyl oxidase)
- CROCCP3 (CROCC pseudogene 3)
- EIF5A (eukaryotic translation initiation factor 5A)
- ALDH1L1 (aldehyde dehydrogenase 1 family member L1)
- RAD50 (RAD50 double strand break repair protein)
- SFRP1 (secreted frizzled related protein 1)
- CCDC81 (coiled-coil domain containing 81)
- ADH5 (alcohol dehydrogenase 5 (class III), chi polypeptide)
- CRK (CRK proto-oncogene, adaptor protein)
- EI24 (EI24 autophagy associated transmembrane protein)
- OR2B2 (olfactory receptor family 2 subfamily B member 2)
- LAMP2 (lysosome associated membrane protein 2)
- GTF2H3 (general transcription factor IIH subunit 3)
- MYO10 (myosin X)
- IL16 (interleukin 16)
- COIL (coilin)
- KLHL26 (kelch like family member 26)
- HBB (hemoglobin subunit beta)
- NALF2 (NALCN channel auxiliary factor 2)
- MAP7 (microtubule associated protein 7)
- ATF1 (activating transcription factor 1)
- ADRA1A (adrenoceptor alpha 1A)
- DNMT1 (DNA methyltransferase 1)
- BAZ2A (bromodomain adjacent to zinc finger domain 2A)
- ITSN1 (intersectin 1)
- HNRNPH3 (heterogeneous nuclear ribonucleoprotein H3)
- AIRIM (AFG2 interacting ribosome maturation factor)
- FBXW10B (F-box and WD repeat domain containing 10B)
- BTBD3 (BTB domain containing 3)
- PIH1D1 (PIH1 domain containing 1)
- CNOT2 (CCR4-NOT transcription complex subunit 2)
- CDC14B (cell division cycle 14B)
- ELK4 (ETS transcription factor ELK4)
- BHLHE40 (basic helix-loop-helix family member e40)
- ATP6V0A1 (ATPase H+ transporting V0 subunit a1)
- CAPRIN1 (cell cycle associated protein 1)
- CCND2 (cyclin D2)
- RNMT (RNA guanine-7 methyltransferase)
- ACOX1 (acyl-CoA oxidase 1)
- HLF (HLF transcription factor, PAR bZIP family member)
- ATXN2L (ataxin 2 like)
- UGCG (UDP-glucose ceramide glucosyltransferase)
- TAF1A (TATA-box binding protein associated factor, RNA polymerase I subunit A)
- TMEM50A (transmembrane protein 50A)
- ATXN10 (ataxin 10)
- ATF2 (activating transcription factor 2)
- CFH (complement factor H)
- CCL18 (C-C motif chemokine ligand 18)
- NPEPL1 (aminopeptidase like 1)

Down-regulated or lower (37):
- BMAL1 (basic helix-loop-helix ARNT like 1)
- ZNHIT2 (zinc finger HIT-type containing 2)
- ADGRB1 (adhesion G protein-coupled receptor B1)
- SMARCC1 (SWI/SNF related BAF chromatin remodeling complex subunit C1)
- FOXG1 (forkhead box G1)
- OPLAH (5-oxoprolinase, ATP-hydrolysing)
- CD24 (CD24 molecule)
- LDAH (lipid droplet associated hydrolase)
- BAHD1 (bromo adjacent homology domain containing 1)
- ATF7IP (activating transcription factor 7 interacting protein)
- DICER1 (dicer 1, ribonuclease III)
- ATP2B2 (ATPase plasma membrane Ca2+ transporting 2)
- DHX29 (DExH-box helicase 29)
- NET1 (neuroepithelial cell transforming 1)
- GBX1 (gastrulation brain homeobox 1)
- TIMM9 (translocase of inner mitochondrial membrane 9)
- PRELP (proline and arginine rich end leucine rich repeat protein)
- KRT10 (keratin 10)
- DEPDC5 (DEP domain containing 5, GATOR1 subcomplex subunit)
- ECEL1 (endothelin converting enzyme like 1)
- HOXA10 (homeobox A10)
- FGFR2 (fibroblast growth factor receptor 2)
- DUSP6 (dual specificity phosphatase 6)
- ITPR3 (inositol 1,4,5-trisphosphate receptor type 3)
- ARPP19 (cAMP regulated phosphoprotein 19)
- ZNF783 (zinc finger protein 783)
- GATA3 (GATA binding protein 3)
- BZW1 (basic leucine zipper and W2 domains 1)
- GRM1 (glutamate metabotropic receptor 1)
- CREBZF (CREB/ATF bZIP transcription factor)
- SPEN (spen family transcriptional repressor)
- GABRP (gamma-aminobutyric acid type A receptor subunit pi)
- CEACAM1 (CEA cell adhesion molecule 1)
- AKR1C1 (aldo-keto reductase family 1 member C1)
- URI1 (URI1 prefoldin like chaperone)
- CYP1A1 (cytochrome P450 family 1 subfamily A member 1)
- AGER (advanced glycosylation end-product specific receptor)
